Metolazone
Homo sapiens, Harmonizome dataset DeepCoverMOA Drug Mechanisms of Action

Link: https://pubchem.ncbi.nlm.nih.gov/compound/4170
Set type: drug perturbation
Association: gene-small molecule associations by differential expression of gene following small molecule perturbation
Measurement: protein expression by mass spectrometry

High expression (100):
- ZNF175 (zinc finger protein 175)
- IQSEC2 (IQ motif and Sec7 domain ArfGEF 2)
- GGT1 (gamma-glutamyltransferase 1)
- LRFN1 (leucine rich repeat and fibronectin type III domain containing 1)
- NR1D2 (nuclear receptor subfamily 1 group D member 2)
- UBE2G2 (ubiquitin conjugating enzyme E2 G2)
- CXXC5 (CXXC finger protein 5)
- ADARB1 (adenosine deaminase RNA specific B1)
- PPP2CA (protein phosphatase 2 catalytic subunit alpha)
- ZBTB38 (zinc finger and BTB domain containing 38)
- ZNF189 (zinc finger protein 189)
- ZNF3 (zinc finger protein 3)
- IQCJ-SCHIP1 (IQCJ-SCHIP1 readthrough)
- UROS (uroporphyrinogen III synthase)
- UNC13A (unc-13 homolog A)
- SLX4 (SLX4 structure-specific endonuclease subunit)
- SLC41A3 (solute carrier family 41 member 3)
- ZSWIM1 (zinc finger SWIM-type containing 1)
- SAYSD1 (SAYSVFN motif domain containing 1)
- RPL26 (ribosomal protein L26)
- H3C1 (H3 clustered histone 1)
- KLF10 (KLF transcription factor 10)
- FAM117A (family with sequence similarity 117 member A)
- FGFR4 (fibroblast growth factor receptor 4)
- ZNF337 (zinc finger protein 337)
- RNF111 (ring finger protein 111)
- CILK1 (ciliogenesis associated kinase 1)
- PRR3 (proline rich 3)
- BTBD10 (BTB domain containing 10)
- YBX3 (Y-box binding protein 3)
- RAB4B (RAB4B, member RAS oncogene family)
- SERF2 (small EDRK-rich factor 2)
- ZCCHC10 (zinc finger CCHC-type containing 10)
- TCF7 (transcription factor 7)
- HNRNPK (heterogeneous nuclear ribonucleoprotein K)
- PLEK (pleckstrin)
- KMT5C (lysine methyltransferase 5C)
- H2BC26 (H2B clustered histone 26)
- PROSER3 (proline and serine rich 3)
- ATG4D (autophagy related 4D cysteine peptidase)
- ZNF888 (zinc finger protein 888)
- FAM174A (family with sequence similarity 174 member A)
- BTBD7 (BTB domain containing 7)
- SCLT1 (sodium channel and clathrin linker 1)
- RUFY3 (RUN and FYVE domain containing 3)
- MOCS1 (molybdenum cofactor synthesis 1)
- ZNF566 (zinc finger protein 566)
- CSNK1G2 (casein kinase 1 gamma 2)
- FEM1A (fem-1 homolog A)
- RASSF7 (Ras association domain family member 7)
- ADAT2 (adenosine deaminase tRNA specific 2)
- CKMT2 (creatine kinase, mitochondrial 2)
- HOXB7 (homeobox B7)
- PPFIBP1 (PPFIB scaffold protein 1)
- IRAK2 (interleukin 1 receptor associated kinase 2)
- ZNF174 (zinc finger protein 174)
- CECR2 (CECR2 histone acetyl-lysine reader)
- KLHL42 (kelch like family member 42)
- YIF1B (Yip1 interacting factor homolog B, membrane trafficking protein)
- MAP3K5 (mitogen-activated protein kinase kinase kinase 5)
- BAIAP2 (BAR/IMD domain containing adaptor protein 2)
- REXO1 (RNA exonuclease 1 homolog)
- CEP63 (centrosomal protein 63)
- ZNF696 (zinc finger protein 696)
- KLC1 (kinesin light chain 1)
- SNPH (syntaphilin)
- ARID5B (AT-rich interaction domain 5B)
- ASIC1 (acid sensing ion channel subunit 1)
- FUT1 (fucosyltransferase 1 (H blood group))
- SIX5 (SIX homeobox 5)
- MAFF (MAF bZIP transcription factor F)
- TUBD1 (tubulin delta 1)
- GPRC5B (G protein-coupled receptor class C group 5 member B)
- EIF1AX (eukaryotic translation initiation factor 1A X-linked)
- TYRO3 (TYRO3 protein tyrosine kinase)
- ODC1 (ornithine decarboxylase 1)
- TNNC2 (troponin C2, fast skeletal type)
- PPP1R2B (PPP1R2 family member B)
- AP1S2 (adaptor related protein complex 1 subunit sigma 2)
- ARHGEF19 (Rho guanine nucleotide exchange factor 19)
- CCDC85B (coiled-coil domain containing 85B)
- DNAAF2 (dynein axonemal assembly factor 2)
- ANKRD26 (ankyrin repeat domain 26)
- SON (SON DNA and RNA binding protein)
- METRN (meteorin, glial cell differentiation regulator)
- MSLN (mesothelin)
- AXL (AXL receptor tyrosine kinase)
- BDP1 (BDP1 general transcription factor IIIB subunit)
- ZNF513 (zinc finger protein 513)
- GLI4 (GLI family zinc finger 4)
- BBS1 (Bardet-Biedl syndrome 1)
- KLHL5 (kelch like family member 5)
- CCHCR1 (coiled-coil alpha-helical rod protein 1)
- SSNA1 (SS nuclear autoantigen 1)
- UNC93B1 (unc-93B1 regulator of TLR signaling)
- NFIB (nuclear factor I B)
- LIPT2 (lipoyl(octanoyl) transferase 2)
- SARDH (sarcosine dehydrogenase)
- COMTD1 (catechol-O-methyltransferase domain containing 1)
- GPBP1 (GC-rich promoter binding protein 1)

Low expression (100):
- UNKL (unk like zinc finger)
- MYL3 (myosin light chain 3)
- POF1B (POF1B actin binding protein)
- XIRP1 (xin actin binding repeat containing 1)
- TSPAN3 (tetraspanin 3)
- ATE1 (arginyltransferase 1)
- CCN3 (cellular communication network factor 3)
- CA8 (carbonic anhydrase 8 (inactive))
- CA3 (carbonic anhydrase 3)
- CYBA (cytochrome b-245 alpha chain)
- VIM (vimentin)
- DUSP14 (dual specificity phosphatase 14)
- TMEM63A (transmembrane protein 63A)
- SLC35B1 (solute carrier family 35 member B1)
- CNTN1 (contactin 1)
- ANKRD18B (ankyrin repeat domain 18B)
- RABEP2 (rabaptin, RAB GTPase binding effector protein 2)
- CALM2 (calmodulin 2)
- SERPINE1 (serpin family E member 1)
- PLPP3 (phospholipid phosphatase 3)
- HOXA10 (homeobox A10)
- NDFIP1 (Nedd4 family interacting protein 1)
- CLTA (clathrin light chain A)
- PCMTD1 (protein-L-isoaspartate (D-aspartate) O-methyltransferase domain containing 1)
- ERCC6L2 (ERCC excision repair 6 like 2)
- CDIN1 (CDAN1 interacting nuclease 1)
- MTMR4 (myotubularin related protein 4)
- IRX4 (iroquois homeobox 4)
- BLOC1S5 (biogenesis of lysosomal organelles complex 1 subunit 5)
- TULP4 (TUB like protein 4)
- JPT1 (Jupiter microtubule associated homolog 1)
- EEIG2 (EEIG family member 2)
- IGFBP6 (insulin like growth factor binding protein 6)
- CENPT (centromere protein T)
- PEMT (phosphatidylethanolamine N-methyltransferase)
- CCDC9 (coiled-coil domain containing 9)
- DEPTOR (DEP domain containing MTOR interacting protein)
- SRXN1 (sulfiredoxin 1)
- CCPG1 (cell cycle progression 1)
- SLC35B3 (solute carrier family 35 member B3)
- NEU3 (neuraminidase 3)
- BET1 (Bet1 golgi vesicular membrane trafficking protein)
- ACTL8 (actin like 8)
- POLR2M (RNA polymerase II subunit M)
- FOSB (FosB proto-oncogene, AP-1 transcription factor subunit)
- MLLT6 (MLLT6, PHD finger containing)
- CHST15 (carbohydrate sulfotransferase 15)
- SEMA3B (semaphorin 3B)
- LZTS1 (leucine zipper tumor suppressor 1)
- ARHGEF4 (Rho guanine nucleotide exchange factor 4)
- MBOAT2 (membrane bound glycerophospholipid O-acyltransferase 2)
- CBX7 (chromobox 7)
- NDUFA11 (NADH:ubiquinone oxidoreductase subunit A11)
- GREB1 (growth regulating estrogen receptor binding 1)
- CCDC158 (coiled-coil domain containing 158)
- RARG (retinoic acid receptor gamma)
- NFE2L2 (NFE2 like bZIP transcription factor 2)
- GDF15 (growth differentiation factor 15)
- PTPDC1 (protein tyrosine phosphatase domain containing 1)
- DAP (death associated protein)
- SAXO6 (stabilizer of axonemal microtubules 6)
- SH2D5 (SH2 domain containing 5)
- FBXW7 (F-box and WD repeat domain containing 7)
- OSTM1 (osteoclastogenesis associated transmembrane protein 1)
- MARCKSL1 (MARCKS like 1)
- HOXB9 (homeobox B9)
- ELAPOR2 (endosome-lysosome associated apoptosis and autophagy regulator family member 2)
- FN1 (fibronectin 1)
- NR4A2 (nuclear receptor subfamily 4 group A member 2)
- GVINP1 (GTPase, very large interferon inducible pseudogene 1)
- HGFAC (HGF activator)
- PRG4 (proteoglycan 4)
- ABHD18 (abhydrolase domain containing 18)
- CHMP4C (charged multivesicular body protein 4C)
- MT-ND4 (mitochondrially encoded NADH dehydrogenase 4)
- ERG28 (ergosterol biosynthesis 28 homolog)
- TMEM120B (transmembrane protein 120B)
- HSP90AA4P (heat shock protein 90 alpha family class A member 4, pseudogene)
- LRP1 (LDL receptor related protein 1)
- AGAP1 (ArfGAP with GTPase domain, ankyrin repeat and PH domain 1)
- FCHO1 (FCH and mu domain containing endocytic adaptor 1)
- JAK3 (Janus kinase 3)
- OASL (2'-5'-oligoadenylate synthetase like)
- PGPEP1 (pyroglutamyl-peptidase I)
- ITGB1 (integrin subunit beta 1)
- FCHSD2 (FCH and double SH3 domains 2)
- YIPF6 (Yip1 domain family member 6)
- HPS1 (HPS1 biogenesis of lysosomal organelles complex 3 subunit 1)
- CASP10 (caspase 10)
- TMEM177 (transmembrane protein 177)
- AGTRAP (angiotensin II receptor associated protein)
- C9orf72 (C9orf72-SMCR8 complex subunit)
- ZNF92 (zinc finger protein 92)
- ATF3 (activating transcription factor 3)
- CDK18 (cyclin dependent kinase 18)
- RBX1 (ring-box 1)
- TMEM248 (transmembrane protein 248)
- ARHGEF40 (Rho guanine nucleotide exchange factor 40)
- DNAH6 (dynein axonemal heavy chain 6)
- ANKRD39 (ankyrin repeat domain 39)
